Organism: Homo sapiens
Source: Harmonizome dataset CMAP Signatures of Differentially Expressed Genes for Small Molecules
Set type: small molecule perturbation
Association: gene-small molecule associations by differential expression of gene following small molecule perturbation
Measurement: gene expression by microarray

Increased expression (99):
HOXA10 CAMKK2 EPHB3 SLC36A1 ENTREP3 BST1 MYT1 NPAT PKN1 SUZ12P1 MXD4 VIPR2 PTGES AKAP8L SLC37A4 RNASEL ADAM22 DUSP2 INTS15 SIGLEC5 IVD KLF12 SHMT1 ARPC4 VPS39
CDC42 ENC1 FCGRT KDM4B GRK5 SPN AKR1C2 PRRG4 ADAM20 FLOT2 ZMAT3 CACFD1 NTRK3 CALHM2 FZR1 SLC8B1 NME3 CNPPD1 MCF2L ACOT11 AQP9 EHD3 GNL3L RNF125 GM2A
IRAK4 FCHO1 ANP32A-IT1 ADISSP NOL12 CLIC5 GPR153 SLC17A7 IRGQ TRABD ADA2 JOSD1 ABL2 ATG13 SAG G6PC3 PLCB2 MUC2 CLDN17 TG EMC1 TESK2 BNIP1 PVT1 MYL10
F10 BIN2 AFF2 TFE3 SOX2 RAP1GDS1 ZNF652 LRFN4 ACOT9 C2CD3 SFTPC TSSC4 OMG GAS7 FASTK TAF1C FBXO42 VAC14 IFIT2 RRP12 WWOX NUDT1 AXIN1 CHRNA2

Decreased expression (96):
ADM2, ANKRD55, AP1G1, BMAL2, BNC2, C1orf105, CA6, CA7, CAMTA2, CD207, CHRM2, CLPB, CNKSR1, DGLUCY, DNAJC22, DSG2, ECE2, EMILIN2, F11, FMO2, FSCN3, GLB1L2, GPATCH1, GPRASP3, HOOK2,
HSPB6, HSPBP1, HYI, HYMAI, IL10, IL4R, IRF2BP1, KBTBD4, KCNA1, KCNIP1, KCNMB4, KIAA1549L, KRT32, KRT9, LGALS13, LINC00216, LUZP4, MAFG, MAGEC1, MAPK10, MBTPS2, MNT, MTERF4, MTHFS, MYOC,
MYOZ1, NNAT, OPRPN, PACC1, PADI1, PALM, PARD6A, PCOTH, PEX12, PICK1, PLA2G2E, PLPPR1, PLVAP, PRPH, PUS7L, PZP, RFPL2, RIPK4, SEC14L5, SETMAR, SIX6, SLC35E3, SLC6A4, SLC7A9, SPDL1,
SREBF1, STUM, SULT2B1, TINF2, TJP2, TMEM209, TRAPPC14, TRIM32, TRPV1, TSPO2, UQCC1, VPREB3, WDR62, ZBTB39, ZNF185, ZNF232, ZNF253, ZNF480, ZNF557, ZNF8, ZNF85

Set: troglitazone-370
